Organism: Homo sapiens
Source: Enrichr library LINCS L1000 Chem Pert
Set type: genes differentially expressed after treatment with a drug or compound
Resource: https://clue.io/

Up-regulated or higher (32):
- ABCA6 (ATP binding cassette subfamily A member 6)
- ADAM20 (ADAM metallopeptidase domain 20)
- ADH5 (alcohol dehydrogenase 5 (class III), chi polypeptide)
- AHR (aryl hydrocarbon receptor)
- AMDHD2 (amidohydrolase domain containing 2)
- ATP6V0E2 (ATPase H+ transporting V0 subunit e2)
- BHLHE40 (basic helix-loop-helix family member e40)
- BLOC1S1 (biogenesis of lysosomal organelles complex 1 subunit 1)
- CACNG4 (calcium voltage-gated channel auxiliary subunit gamma 4)
- CACNG5 (calcium voltage-gated channel auxiliary subunit gamma 5)
- CACYBP (calcyclin binding protein)
- CDC5L (cell division cycle 5 like)
- CEP43 (centrosomal protein 43)
- CREB1 (cAMP responsive element binding protein 1)
- DSG2 (desmoglein 2)
- ERBB2 (erb-b2 receptor tyrosine kinase 2)
- EXOC1 (exocyst complex component 1)
- GH1 (growth hormone 1)
- HCN2 (hyperpolarization activated cyclic nucleotide gated potassium and sodium channel 2)
- HEBP1 (heme binding protein 1)
- HESX1 (HESX homeobox 1)
- HLF (HLF transcription factor, PAR bZIP family member)
- HLTF (helicase like transcription factor)
- IGF2BP2 (insulin like growth factor 2 mRNA binding protein 2)
- ITGAE (integrin subunit alpha E)
- LMO4 (LIM domain only 4)
- LPGAT1 (lysophosphatidylglycerol acyltransferase 1)
- PECR (peroxisomal trans-2-enoyl-CoA reductase)
- SDHAF3 (succinate dehydrogenase complex assembly factor 3)
- SMNDC1 (survival motor neuron domain containing 1)
- TIPARP (TCDD inducible poly(ADP-ribose) polymerase)
- WDR26 (WD repeat domain 26)

Down-regulated or lower (32):
- DUT (deoxyuridine triphosphatase)
- APOA1 (apolipoprotein A1)
- AKAP13 (A-kinase anchoring protein 13)
- MNAT1 (MNAT1 component of CDK activating kinase)
- WIPF2 (WAS/WASL interacting protein family member 2)
- ISL1 (ISL LIM homeobox 1)
- INSIG1 (insulin induced gene 1)
- CENPN (centromere protein N)
- RPL31 (ribosomal protein L31)
- ACTB (actin beta)
- CYP1A2 (cytochrome P450 family 1 subfamily A member 2)
- DNAJA2 (DnaJ heat shock protein family (Hsp40) member A2)
- CNOT7 (CCR4-NOT transcription complex subunit 7)
- TANK (TRAF family member associated NFKB activator)
- NR4A2 (nuclear receptor subfamily 4 group A member 2)
- APOOL (apolipoprotein O like)
- PDE4DIP (phosphodiesterase 4D interacting protein)
- CES3 (carboxylesterase 3)
- NUDT7 (nudix hydrolase 7)
- PPP1R14B (protein phosphatase 1 regulatory inhibitor subunit 14B)
- CLCNKB (chloride voltage-gated channel Kb)
- NRG1 (neuregulin 1)
- SLC38A7 (solute carrier family 38 member 7)
- NTRK2 (neurotrophic receptor tyrosine kinase 2)
- PHC1 (polyhomeotic homolog 1)
- HNF4A (hepatocyte nuclear factor 4 alpha)
- NR0B2 (nuclear receptor subfamily 0 group B member 2)
- ATG12 (autophagy related 12)
- ATP2B3 (ATPase plasma membrane Ca2+ transporting 3)
- PTMA (prothymosin alpha)
- SNAPC3 (small nuclear RNA activating complex polypeptide 3)
- WASHC3 (WASH complex subunit 3)

Gene set: CPC010 MCF7 24H-BRD-K43913647-10.0
